Hmga1 Foxm1 Synergistically Angiogenesis GSE129915 1
Homo sapiens, Enrichr library RNAseq Automatic GEO Signatures Human

Study: GSE129915
Set type: genes differentially expressed between conditions of a GEO RNA-seq study

Up-regulated or higher (250):
AADACP1, ACAT1, ACOT9, ADAMTS1, ADAMTS6, ADAT2, ADISSP, ADM, ADPGK, ADPRM, ADRB2, AGK, AIMP1, ALG5, ALG8, APIP, ARMC10, ASPNAT, ASTE1, ATOH8, ATP5PF, ATP5PO, BCCIP, BCL7A, BIRC2,
BLM, BRIX1, BTF3, BUB3, C12orf75, C4BPB, CCDC59, CCN2, CCN3, CD55, CDC123, CDK1, CDKL1, CENPK, CENPU, CEP15, CHN1, CHRNA5, CHURC1, CINP, CISD1, CLMP, CLNS1A, CMC2, CMKLR2,
COQ3, COX20, COX7B, CRADD, CRLS1, CTSC, CXCR4, CYP20A1, DAW1, DDIAS, DDX1, DDX39B, DERA, DHFRP1, DHODH, DKK1, DLEU1, DMAC2L, DUSP12, EEF1E1, EEIG2, EFEMP1, EIF1AXP1, EIF2A, ELOVL1,
EMB, ENOX1, EPHX4, EXOSC9, FAM111B, FANCL, FASTKD2, FAT3, FLII, FST, FSTL1, FTSJ1, GAD1, GFUS, GKN2, GLMN, GNL3, GTF2F2, GTF2H2, GTF2H2C, GTF3C6, HAS2, HBEGF, HDDC2, HERC3,
HHIP, HSPE1, HYLS1, ID1, ID3, ID4, IFT25, IGFBP1, IGFBP3, IL18, IL24, INSYN2B, KISS1, KNSTRN, LAPTM4B, LLPH, LPAR1, LTV1, LYPD6, LYPD6B, MAT2A, MCTS1, MGME1, MIX23, MND1,
MPHOSPH6, MRE11, MRPL39, MRPL42, MRPS10, MRPS17, MRPS18C, MTBP, MYCT1, MYO7B, NAE1, NAP1L3, NCEH1, NDC80, NDUFA12, NDUFA6, NDUFAF4, NDUFV2, NFYA, NIFK, NIPSNAP2, NIT2, NOP58, NRG1, NSA2,
NSMCE4A, NT5C3A, NUDCD1, NUF2, NUSAP1, PAK1IP1, PDCD5, PDCL3, PDE1C, PDE4DIP, PIGY, PLAC8, PLEKHG4B, PMPCB, PNPT1, POGLUT3, POLR3F, PORCN, PPA2, PPP2R3C, PROSER2, PRR16, PRXL2C, PSMA1, PSMD14,
PUM3, RAD51AP1, RFC4, RGMB, RGS4, RGS7, RP11-382A20.3, RP11-438J1.1, RPF1, RPL22L1, RPL23, RPL26L1, RPL7, RRP15, RTKN2, RWDD4, SAAL1, SBDSP1, SCARF2, SCCPDH, SEMA3E, SERPINB7, SERPINE1, SGK1, SLC25A39,
SLC37A4, SLCO1B3, SLIRP, SNAI2, SNAPC1, SNHG32, SNRPB2, SNRPE, SPC25, SS18L2, SSBP1, STPG1, TAF1D, TAGLN, TELO2, THBS2, THOC7, TIMM9, TIPIN, TMEM126A, TMEM126B, TMEM147, TMEM14C, TMEM230, TMEM69,
TONSL, TPM1, TPRKB, TRIT1, TTC13, TTK, TUBGCP5, TXN, TXNL4A, UAP1, UBE2N, UBE2T, UBXN8, UCHL3, UCP2, UTP11, UTP15, VRK1, WARS2, WWC1, YEATS4, ZCCHC4, ZNF114, ZNF804A, ZWINT

Down-regulated or lower (250):
AARS1 ABCC5 ABCD1 ABR ABTB2 AC026348.1 ADAM19 ADGRG1 ADM2 AFDN AFF1 AKAP13 AKAP8L ALDH2 ANKHD1 ANKRD11 ANKS1A APOL2 ARHGAP26 ARHGEF2 ARHGEF3 ASAP3 ASB2 ASNS ATF3
ATG16L1 ATP10D ATP2B4 ATXN1 BAG3 BAIAP2L1 BAZ2A BBC3 BBX BCL9L BCORL1 BICRAL BIN1 BRWD1 BTN3A2 C2 C2CD2 CALHM2 CARS1 CAST CCDC102A CCDC149 CCNJL CD276 CDON
CDYL2 CHD2 CHD7 CLASP1 CLDN4 CLIP2 CNOT12 COL5A1 CPEB2 CPS1 CTDSP2 CTH CYB561 DDIT4 DNAAF9 DNAJB9 DNAJC16 DOP1B DPP9 DTX3L DUSP5 EGR1 EHBP1L1 EHD2 EIF2AK3
EPB41 EPN2 ERRFI1 ETV1 FDFT1 FLYWCH1 FOXK1 FOXP4 FRMD4A GABRP GDF15 GFPT2 GOLGA2 GOLGA3 GPT2 GRB10 GRK5 HECTD4 HELZ2 HERPUD1 HES1 HOXB4 HPCAL1 HSPA1A HSPA5
IDH1 IFFO2 IFIT3 IGF2R INSIG1 IRAK2 IRF1 ITPR1 JAK1 JARID2 KANK2 KAT6B KDM3B KDM4A KDM4B KDM5B KDM6B KHNYN KIAA1671 KIF13B KLF13 KLF4 KMT2C KRT80 KSR1
LDLR LDLRAP1 LHFPL2 LIFR LIMK1 LITAF LPIN1 LY75 LYST MAMLD1 MAP4K4 MEGF8 MIDEAS MINK1 MKNK2 MLXIP MOB2 MXD1 MYO18A MYO1E NACC2 NCOA3 NFKBIE NUMB OAS2
OGFR OLFML2A OTUB2 P2RY2 P4HA2 PAK6 PARP14 PFKFB4 PGM2L1 PGPEP1 PHGDH PLB1 PLEKHM1 PML PPARA PRAG1 PRICKLE2 PRKD2 PRR5L PRRC2B PRRG4 PTPRS RAI1 RELB RERE
RHOB RHOF RNF38 RP5-1187M17.10 RRAD RRBP1 SAP30L SCD SEC24D SEMA4D SESN2 SFXN5 SH2B3 SH3PXD2A SH3TC2 SHC3 SHROOM2 SIN3B SIPA1L1 SLC1A4 SLC20A1 SLC2A3 SLC6A6 SNORC SOX9
SP110 SPSB1 SQSTM1 SUFU SYNM TACC2 TBC1D10A TBC1D9 TBL1X TENT5C THRA TMCC3 TMEM135 TNFRSF10B TNFRSF1B TNIP1 TNNT1 TNRC18 TNRC6A TNRC6B TNS2 TPRG1L TRAF1 TRANK1 TRERF1
TRIB3 TRIM21 TRIM5 TRRAP TSC1 TSC22D4 TSPAN9 UBE2O UBN1 UBN2 UST VAT1 VEGFA VIPR1 VLDLR VRK3 WNT9A WWTR1 XBP1 ZBTB4 ZC3H13 ZKSCAN1 ZMIZ1 ZNF609 ZNF703
